Organism: Homo sapiens
Source: Harmonizome dataset NIBR DRUG-seq U2OS MoA Box Gene Expression Profiles
Set type: drug perturbation
Association: gene-drug perturbation associations by differential expression of gene following drug perturbation
Measurement: gene expression by RNA-seq

Increased expression (44):
- KRT81 (keratin 81)
- FBXW5 (F-box and WD repeat domain containing 5)
- HSP90AB1 (heat shock protein 90 alpha family class B member 1)
- RPL31 (ribosomal protein L31)
- BLVRB (biliverdin reductase B)
- APRT (adenine phosphoribosyltransferase)
- PPDPF (pancreatic progenitor cell differentiation and proliferation factor)
- MYL2 (myosin light chain 2)
- DMAC1 (distal membrane arm assembly component 1)
- UCK2 (uridine-cytidine kinase 2)
- SLC12A7 (solute carrier family 12 member 7)
- LGALS1 (galectin 1)
- FAU (FAU ubiquitin like and ribosomal protein S30 fusion)
- HSPB1 (heat shock protein family B (small) member 1)
- TAGLN (transgelin)
- NDUFA11 (NADH:ubiquinone oxidoreductase subunit A11)
- RPS5 (ribosomal protein S5)
- PGP (phosphoglycolate phosphatase)
- RPS15 (ribosomal protein S15)
- NME1 (NME/NM23 nucleoside diphosphate kinase 1)
- PCOLCE (procollagen C-endopeptidase enhancer)
- UBE2C (ubiquitin conjugating enzyme E2 C)
- UBC (ubiquitin C)
- NRM (nurim)
- KRT17 (keratin 17)
- PSMB3 (proteasome 20S subunit beta 3)
- TIMP1 (TIMP metallopeptidase inhibitor 1)
- NDUFB10 (NADH:ubiquinone oxidoreductase subunit B10)
- OVOL3 (ovo like zinc finger 3)
- PSMB6 (proteasome 20S subunit beta 6)
- PSMD12 (proteasome 26S subunit, non-ATPase 12)
- RPL37A (ribosomal protein L37a)
- NDUFS5 (NADH:ubiquinone oxidoreductase subunit S5)
- PELP1 (proline, glutamate and leucine rich protein 1)
- MLF2 (myeloid leukemia factor 2)
- RPS7 (ribosomal protein S7)
- DMKN (dermokine)
- VAPA (VAMP associated protein A)
- ATOX1 (antioxidant 1 copper chaperone)
- RPLP2 (ribosomal protein lateral stalk subunit P2)
- THOC6 (THO complex subunit 6)
- RNF181 (ring finger protein 181)
- SSR4 (signal sequence receptor subunit 4)
- LRFN4 (leucine rich repeat and fibronectin type III domain containing 4)

Decreased expression (33):
DHRS2, ACTG1, EMC10, FAM204A, ATP6AP1, BRF1, PKM, CDK4, NFKBIA, CDC50A, TRIP12, MFSD2B, ERH, FHL2, NME1-NME2, ARF5, TGIF1, HAGH, ZDHHC7, RPL30, POTEF, SCML1, SUPT20H, LSG1, STMN1,
PSMD9, TARDBP, SRSF4, ZBTB25, YBX1, RTF2, ACER3, MOXD1

Set: AE-09-IN08_0.1uM
Dose=0.1uM, 5-(2-Phenylpyrazolo[1,5-a]pyridin-3-yl)-1H-pyrazolo[3,4-c]pyridazin-3-amine, ERK2 Inhibitors;ERK1 Inhibitors targeting MAPK1, MAPK3 (Novartis, 11493598)
Link: https://pubchem.ncbi.nlm.nih.gov/compound/11493598
